Organism: Mus musculus
Source: Enrichr library RummaGEO DrugPerturbations 2025
Set type: genes differentially expressed after treatment with a drug or compound
Resource: https://rummageo.com/

Up-regulated or higher (193):
Lpl, Ntrk2, Lrrc55, Pard3, Clic6, Chd6, Dync2li1, Elf3, Zfp462, Ltb, Mcl1, Cacnb3, Scmh1, Icam1, Tmem123, Cldn6, Pkd2l1, Inava, Bok, Dclk1, Kcnk1, Ehf, Mfsd6l, Hnf1b, Plekhn1,
Uaca, Pdcd1, Enkur, Wnt7a, Cfap70, Myh10, Lix1l, Tuba1a, Foxs1, C5ar2, Aldh1a2, Gsap, Slc39a4, Pof1b, Pparg, Myadm, P2rx6, Armc3, Fsd1l, Fermt1, Sfxn3, Spire2, Ddr1, Cdcp1, Flnc,
Ppard, Chmp4c, Vil1, Kcnab1, Lrriq1, Mdk, Vamp5, Bicc1, Hkdc1, Tmem255b, Sox9, Fbln7, Pak6, Ccl20, Pdgfb, Ndst4, Tet1, Tmem150c, Zc2hc1a, Rhpn1, Ahnak, Wnk2, Birc2, Ajuba, Sorbs2,
Map2, Dnajb13, Krt18, Spock3, Cep135, S100a6, Tnfsf9, Ttc9, Adam11, Nhsl1, Mmp8, Wnt4, Slc12a8, Sestd1, Tagln2, Kcna3, Trim46, Cyp7a1, Timp1, Zfp185, Gask1b, Vash2, Clcf1, Pappa, Ezr,
Foxj1, St14, Scube3, Scara3, Rhoj, Rab7b, Dock7, Chka, Cfap69, Tmem130, Asz1, Myl1, Dbn1, Tox3, Csf1, Tnrc18, Atp6v0d2, Kcnip4, Spint1, Cep295nl, Cd24a, Ctnnd2, Ccl22, Naglu, Rbm39,
Ubxn2b, Esrp1, Bdkrb2, Acvr1, Spta1, Slco3a1, Lamc2, Bicdl2, Ltf, KIAA1217, Trank1, Itgb6, Vsig8, Cfap276, Ablim1, Ap1m2, Etv4, Pdlim1, Svil, Itga3, Setbp1, Foxa3, Kif1a, Lrrc49, Myh7,
Muc1, Tes, Entpd2, Cp, Stt3a, Ush1c, Fzd3, Chrnb1, Itga2, Dusp18, Slc44a1, Tgfb2, Cd2ap, Wtip, Flrt3, Sphk1, Dnajc1, Omd, Prom2, Atp10a, Lce6a, Ptpn13, Cldn7, Cx3cl1, Pnma8b,
Cldn11, Cftr, Epcam, Abhd16b, Efs, Pkia, Mapk13, Eef1a2, Sh2d4a, Spp1, Dcdc2a, Relb, Abcc1, Sema3c, Myh6, Smtnl2, Elovl7, Ccl2

Down-regulated or lower (219):
Aatk, Abcc3, Abhd6, Acaa1a, Acadm, Aco2, Acot12, Acsf2, Acsm3, Adcy6, Aifm2, Akr1a1, Akr7a5, Ankrd46, Ap3s1, Apeh, Apoo, Aspg, Atp6v0c, Atp6v1e1, Atxn7l3, Becn1, Bfar, Blvrb, Brap,
Bscl2, Bst2, Btf3l4, Capn10, Ccz1, Cd1d1, Cd81, Cdc34, Chrnb2, Ciapin1, Cipc, Clstn3, Clybl, Cmas, Coa3, Cog4, Commd9, Cops6, Cops7b, Coq5, Cox11, Cox7a2, Cpped1, Creb3l3, Ctbp1,
Ctsz, Cyp46a1, Ddhd2, Decr2, Dgkq, Dnaja2, Dnase1l3, Dpy19l1, Dynlrb1, Eci1, Ei24, Emc1, Emc10, Epn1, Etfrf1, Fabp1, Fam234a, Fbxw4, Fcgrt, Fgfrl1, Fhod3, Fitm1, Fitm2, G0s2, G6pc1,
Gabarapl2, Galnt14, Gatc, Gde1, Gid8, Glrx5, Cycs, Grina, Grpel1, Guk1, Hacd1, Hacd2, Hadh, Hgsnat, Hmgcl, Hmgcs2, Hps1, Hsbp1, Hspb6, Ifrd2, Il17rc, Irf9, Iscu, Kcnk10, Kctd2,
Klhdc3, L3mbtl2, Laptm4a, Lhx1, Lrp3, Lzic, Map2k2, Mapk15, Mbd3, Mea1, Mgll, Mgmt, Mief2, Mien1, Miga2, Mmadhc, Mmd, Mrap, Mrpl12, Mrpl37, Mxi1, Naa60, Ndufb6, Nelfcd, Npepl1,
Npr1, Nr1h4, Nsun4, Nucb1, Oaf, Oaz1, Ociad2, Oplah, Paqr7, Pck1, Pcsk6, Pdcd6, Peds1, Pex11a, Pex14, Pex16, Pex3, Pex5, Pex7, Pgghg, Pithd1, Plcxd1, Plekhb1, Pnldc1, Pnpla2,
Prox2, Prrg2, Prxl2b, Pus1, Rad51d, Rdh14, Rec8, Reep6, Rmdn3, Rmnd5b, Rnf123, Rpp14, Rrp36, Rtf2, Sdhd, Sema5b, Sesn2, Setd1a, Sfxn1, Slc12a5, Slc22a5, Slc25a10, Slc25a20, Slc25a22, Slc25a39,
Slc25a47, Slc25a5, Slc27a4, Slc6a9, Smim12, Smim20, Spag4, Spout1, St3gal3, Stk16, Stk35, Suclg1, Taf13, Tbc1d13, Tdrp, Timm9, Tmco1, Tmed4, Tmed5, Tmem120a, Tmem147, Trappc3, Tspan31, Tusc2, Txndc17,
Tysnd1, Ubl4a, Ubp1, Ubr7, Ubtd1, Uck1, Uqcrfs1, Usp30, Usp36, Vnn1, Vti1b, Washc3, Wbp2, Wdr18, Yaf2, Ypel5, Zfand3, Zfp523, Zswim7

Set: GSE162276 4 V 3 ROSIGLITAZONE MOUSE
Study: GSE162276
